VU-0418933-1
Homo sapiens, Enrichr library LINCS L1000 Chem Pert Consensus Sigs

Set type: genes differentially expressed after treatment with a drug or compound
Resource: https://maayanlab.cloud/sigcom-lincs/#/Download

Up-regulated or higher (243):
ABLIM1, ACKR3, ADM, AGR2, AK4, AKAP12, ALDOA, ALDOC, ALOX5AP, ANGPTL4, ANKZF1, AREG, ARHGEF2, ATF3, ATF4, ATP10B, BACH1, BEND5, BHLHE40, BMP2, BNIP3, BNIP3L, BTG1, CA9, CCL20,
CCND2, CCNG2, CD55, CD69, CD99, CDKN1A, CEACAM5, CEACAM6, CEACAM7, CHIC2, CHSY1, CKB, COL11A1, COMP, COXFA4L2, CREB5, CSNK1D, CTH, CTSE, CXCL8, CYP1A2, DDB2, DDIT3, DDIT4, DENND5A,
DKK3, DLK1, DNAJB2, DPYSL3, DPYSL4, DUOX2, DUSP3, DUSP5, EDEM1, EFNA1, EGFR, EGLN1, EGLN3, EIF1, EIF1AY, EIF4EBP1, ENO1, ENO2, EPHA2, ERO1A, ETS1, ETS2, F3, FAM162A, FBXO11,
FEM1C, FEZ1, FHL2, FLNB, FN1, FOSL1, FOSL2, FOXO3, FSTL1, FXYD3, GADD45A, GADD45B, GATA6, GBE1, GDF15, GLRX, GOLGA8A, GPC4, GPI, GPRC5A, GRB10, GSTM3, GYS1, HBEGF, HEPH,
HERPUD1, HILPDA, HK2, HPRT1, HS3ST1, ICAM1, IER3, IGFBP2, IGFBP3, IL1A, IL6, INHBA, INSIG2, IRS2, ISG20, JMJD6, JUN, KCNE4, KDM3A, KLF10, KLF4, LAT2, LDLR, LOX, LOXL2,
LRP4, LSP1, MAFF, MAP1LC3B, MAP2K1, MKNK2, MPI, MSX1, MT1M, MTHFD2, MUC5B, MXI1, MXRA7, NARF, NDRG1, NEDD9, NFIL3, NOL3, NREP, NRN1, NUP58, NUPR1, OPHN1, P4HA1, P4HA2,
P4HB, PAM, PDGFA, PDIA3, PDK1, PDLIM2, PFKFB3, PFKP, PGAM1, PGK1, PGM1, PHGDH, PHLDA2, PLAT, PLOD1, PLOD2, PMAIP1, PNMA2, POLR1D, PPFIA4, PPP1R13L, PPP1R15A, PPP1R3C, PROM1, PTGS2,
PTHLH, PYGL, RAB20, RAB38, RGS1, RIOK3, RLF, RNASET2, RNMT, RPL36, S100P, SAMD4A, SCARB1, SCD, SCG5, SDC2, SEC61G, SERPINE1, SERTAD2, SHMT2, SIK1, SLC16A1, SLC16A3, SLC1A1, SLC1A4,
SLC25A36, SLC25A37, SLC2A1, SLC2A3, SLC39A14, SLC6A8, SLC7A1, SLCO4A1, SPAG4, SPARC, SPOCK1, STC1, STC2, STK17A, TCIM, TENT5A, TESC, TFF1, TFF3, TGFA, TMEM45A, TMEM47, TNFAIP3, TNFRSF10B, TNIP1,
TPM2, TRIM22, TSC22D2, TSC22D3, TSPAN13, TSPAN8, TTN, TUFT1, TXNIP, TYMS, UBE2E1, UPP1, VEGFA, VGLL4, VKORC1, VLDLR, WDR45B, YEATS2

Down-regulated or lower (242):
WT1, DDX39A, NQO2, DNAAF2, RAB29, CDC20, IFT57, SLC7A8, PRKAR2B, SPA17, RUNX3, DAB2, TROAP, IRF4, UCP2, DBF4, QPRT, ORC5, DLGAP5, MERTK, NUP62, NPL, GATM, ATP6V1B1, KIF20A,
CCNF, SHLD2, MTRR, PALMD, SLC26A2, MAGEA3, LTF, TPSB2, NR2F2, PNPLA6, DEPDC1, PUF60, ANK2, FZD2, BEX3, MPP1, MRFAP1L1, IFIT1, CLC, LTBP1, MAN1C1, GALNT6, ATMIN, GIMAP4, RAP2A,
S100A10, CXCL12, SLC27A2, KDELR1, NME7, TARP, AKR1C1, MCOLN1, MLEC, PLA2G7, PAK1IP1, HSPA1A, HPGD, NUDT4, ADA2, PLAAT3, RARRES1, MAGEA6, HERC5, CHI3L1, NUP50, BRD4, IFT122, TAF9B, IGFBP4,
CNOT3, POLR3E, RAB13, GTSE1, SPR, CPB1, DACH1, TMEM50A, GIMAP6, SUOX, EPHX1, MAOB, HMGB3, S100A8, TDO2, MAFB, AURKA, TNFSF10, UBE2M, EPHX2, AQP3, CPA3, MDFIC, SRGN, COL3A1,
FH, GRINA, ID1, IFI30, CENPB, TRIP6, IPO13, GPRC5B, LARP4, IQCE, KPNA2, PBX1, BCR, FYB1, CYP1B1, NMI, CBX6, CRABP2, ST6GAL1, YTHDF1, PSMC2, MAGEH1, CPT1A, DNAJB1, CLDN10,
NIPSNAP1, TPX2, ASRGL1, SAXO6, ESF1, MFAP3L, CTSL, HMGN5, FXYD2, AKR1C2, HTATIP2, SLC38A6, HSPH1, LAMP3, AIFM1, TRPS1, AURKAIP1, POLR2K, COASY, EIF2B4, PTTG1, CCNB2, FRMD4B, TSPYL5, SPON1,
MMP7, RIDA, F13A1, GPD1L, PEG10, C2, TAF5, MINPP1, DEFB1, POLE2, SNCAIP, TACC3, CHST1, KRT5, PSMD6, NEK2, BRD8, LAPTM4B, AKR1C3, PBK, ZNF45, HECTD3, LGALS3, ECHDC1, COL6A3,
VTCN1, RRS1, CXCL10, SERHL2, TOP2A, CDC25B, CDKN2C, UBE2S, MGP, UROD, ENOPH1, LACTB2, CALR, CXCL9, CYP4B1, PA2G4, CLU, HSD17B10, WDR19, PILRB, MSRB1, SERPINH1, HSPA8, ARMCX1, ABCA3,
ANPEP, KRT15, UBE2C, ZIC1, STAT4, DLD, ASPM, GZMB, FBLN1, RUVBL2, NEFH, HP, HIBCH, GEMIN6, ENG, CSPP1, MTFR1, BBOX1, CD2, IQCK, EIF5B, FAH, RUVBL1, PLAAT4, ZMPSTE24,
TBC1D8, PNMA8A, CDKN3, POP5, CD8A, PLK1, MKKS, CFB, CCNA2, CENPF, CBR1, POLR3B, FAM110B, PODXL, KIF14, GABRP, RAD9A
